Set: AC-84-QG99_0.1uM
Species: Homo sapiens
Database: Harmonizome dataset NIBR DRUG-seq U2OS MoA Box Gene Expression Profiles
Description: Dose=0.1uM (Novartis)
Set type: drug perturbation
Association: gene-drug perturbation associations by differential expression of gene following drug perturbation
Measurement: gene expression by RNA-seq

Increased expression (762):
RCSD1, TIRAP, SLC3A2, SQSTM1, UPP1, DRC7, TAGLN3, HMOX1, THAP4, CDC20, ATG4B, ZNF593, SEMA4A, ATP6V0B, MLC1, PYY, SNX8, ENO3, EXOSC4, CLDN6, PIM3, RPS5, EMD, RPL23, GRIK5,
RHOF, PHLDA2, STX10, HBA2, MC5R, MIMS1, LY6K, RNASEH2A, BATF, ERCC1, DGCR8, SPHK1, C12orf57, CDPF1, IL23A, FTH1, MRPL12, MEIG1, OAZ1, IGFBP1, MUC5AC, TUBB3, SELENOM, PFN1, SAA4,
ATP5F1D, IMP4, C19orf38, TRIB3, ATP13A5, PHPT1, TUBB4B, UBC, PES1, RRAS, TRIM28, NUDC, GNB1L, BOLA2B, RRP7A, FADS2, FASN, KCTD11, GET4, NOL12, DRAP1, TRIM47, UFM1, IL32, RRM2,
CFAP53, GCNA, DERL1, TRPV2, SNRPB, SRRT, ZMAT5, BRINP2, MMP3, NUPR1, BEST1, BCAP31, SLC1A5, SLC9A8, HSPA1A, P4HB, MAFG, NFKB2, FAU, UBE2M, IL34, EDF1, TRAF1, CCDC116, TNFRSF1A,
MTG2, TIMP1, RPS10, RPL35, POLR3H, NXF1, EIF1AD, KREMEN2, EHD1, SHBG, MBOAT7, NSUN5, DEFB118, CHAC1, CTU1, GPR35, RPLP2, EGR4, TRMT112, FTCD, VCX2, SCO2, DUS3L, OVGP1, HTRA3,
VSTM1, SPANXB1, JUND, UBA52, RPL18A, FLAD1, DDRGK1, NOSIP, FTL, SCAND1, LAMA2, FAM174C, MCRIP1, CPNE5, NTMT1, VGF, RNF4, DNAJA1, ADRM1, DPH2, LSR, GNG4, GSK3A, UBALD2, ETV4,
RPL28, PRRG2, RPL8, ZDHHC24, RPP21, RPS15, CPA2, PLK3, COX6A1, SERTAD1, TRAPPC3, C11orf68, SNU13, BIRC2, TMBIM6, RNMT, ARL9, RYR2, PPP1R15A, JOSD2, HSPA6, BDH1, POTEJ, PHGDH, RPS2,
FOSL1, LENG1, CARD19, FASTKD4, RPS19, TSPYL2, UBL4A, ROBO4, GPX4, DCAF7, RBM14-RBM4, RPS9, CXCL8, IL11, TRPM2, PHC2, IL4I1, ADGRA1, SIRT7, FAAP24, PPAN-P2RY11, NAB2, DNAH3, CCND2, BRD2,
SMC1A, NSMCE1, ZNHIT1, IER2, CD2BP2, RELB, MUC12, SCD, RNF138, PGP, STIP1, TMEM216, UBL7, GDF15, IRGM, PUF60, TRAF4, AUP1, CENPO, LIN37, RPL19, FOSB, GFER, MAP2K3, EEF1AKMT4,
CD300LB, GRN, GOSR2, PI3, SPANXA1, C11orf91, WDR45, CDC25B, PRDX5, SZRD1, LOC112694756, PLA2G4C, RDH12, ACTN2, SAA2, ARC, SSR4, MAFF, ZNHIT2, SLC52A2, HM13, SLC5A10, CLPB, AURKAIP1, SCYL1,
AHSA1, IMPA2, GUCD1, TNFRSF12A, HLA-G, NHP2, LRRC59, MEPCE, SPINK1, NDRG1, AVPI1, ZNRD2, EPHA2, NQO2, CYSRT1, DDIT4, RNF167, ATF3, C20orf144, SLC1A4, ARFGAP1, SERF2, SOD2, APRT, MIDN,
MEAK7, NRBP1, PYCR1, UBXN8, LONP1, RNF126, NR4A1, AKR1B15, DNAH17, OSGIN1, LAMTOR1, SPRR2D, PSMB3, ADAT3, NDOR1, PLEKHB2, NAA60, SLC19A1, AGO2, RRP1B, CPEB4, CTSS, TOLLIP, FBL, RAD23A,
CAPN10, INO80B, YIF1A, BUD31, IRF3, ZNF420, C19orf53, MYDGF, WDR74, HLA-E, NR1H2, EIF4EBP1, CIART, JMJD6, LUC7L, RAD51B, MRPL30, GPANK1, SDCBP2, CCL3, ZCCHC3, RPS18, CSF3, ZNF76, LAMA1,
ELF3, ELOB, TSSC4, CPT1A, GSTP1, RPUSD1, RNASEK, NOL3, IKBKG, FAM32A, THOC5, C19orf25, DCDC2C, CXCL3, G0S2, RPL37, PSCA, ATG101, POLDIP2, C6orf52, SACK1G, HMGA1, NCAPH2, GFI1B, DGAT2,
N4BP3, SESN2, HSPA2, MRPL13, RELL2, MYO1E, KBTBD2, MID1IP1, TRMU, ACAP1, OXLD1, TSEN34, SPOCK2, TADA3, DDX39B, RNF145, ZFYVE1, COL6A1, BCL2L12, NSUN6, ENO1, RBKS, ECSIT, CLPP, RNF181,
SETX, TIMM8B, DDIT3, TFIP11, TINCR, PTGS1, TTC9B, SIGIRR, ZNF844, DRG2, ZFAT, LPXN, GSTO1, ADGRE1, AATF, APOE, DDX56, TEX19, PGLS, PSMB7, ZFAND2A, SYS1, TNIP2, SMAGP, MCAT,
IER3, POP7, NOP53, TIMM13, SLC25A19, MAF1, CDK2AP2, DUSP5, DUSP2, BRD9, ATF4, RHBDD2, AKT1S1, ZNF530, TM4SF1, SHMT2, SYPL1, AURKC, SPANXA2, COX6B1, SLC7A5, RBM19, TIMM44, MYOM2, TBL3,
B4GALT5, SNRNP70, PYGM, DAZAP2, APOBEC3B, ADM, MZF1, SAT2, CSF2, PRMT1, RNF114, ZNF484, RPS21, PGF, CYP4F11, RGS2, RPL38, ADAMTS17, SLC16A9, DYNLRB1, ZNF669, THOC6, NFKBIB, DHX37, NCBP2,
SURF4, RNASE7, TFPT, ERICH1, UBE2S, UBALD1, SAP30BP, SLC25A6, MRPL37, NFKBIE, MRPS34, UBXN1, HTRA2, SELENOW, SMG7, STX5, ALAS1, MAST4, ZBTB1, BDKRB1, OSER1, PPP1R10, CRYBB1, BRI3BP, CRYBB2,
CCDC9, CNOT9, IL21R, COPE, ALYREF, MYBPHL, ALG3, BIRC3, KCNG1, PAEP, SPOP, PHACTR1, EMC6, KISS1, TNNC2, TRIM27, EXOC3, SOWAHC, MAGIX, SLC7A11, NLRP3, NPW, TROAP, SCG5, NDUFS6,
RPL29, MIOX, TJAP1, ARHGDIA, SMPD3, SP140, SYT5, B3GALT6, SLC48A1, ANKLE2, SPNS1, TLE3, NFKBIA, MZT2B, ZSWIM4, NLRP4, CHRFAM7A, TRIM16, NELFE, EIF3G, C1S, MED10, WDR18, PLEKHF1, BRMS1L,
GABARAP, VCX, TOM1, POLR3D, FOSL2, VPS37C, CLEC11A, TUBA1C, RGS16, RRP12, INO80E, NFKB1, ATRIP, PFKFB3, GRAMD1B, RELT, ZRANB2, KDSR, FAT3, ZNF280A, RND1, UBE2C, MON1A, WIPI2, BCL3,
STAT3, AKR1A1, LETM1, SLC16A3, DHRS3, ACYP2, NCOA5, ZC3H12A, SNRPD2, TCP10L, FLYWCH1, TMEM198, KIFC3, PDCD11, KRT7, SRRM5, TUSC2, TMOD1, ZSWIM8, TRIB1, CREB3L4, GALR2, SAFB2, VWA5A, CTRL,
STAP2, PNPLA2, TKT, INSIG1, ARPC4-TTLL3, NKPD1, SERPINB6, TENM4, POPDC2, GOLGA2, GRPEL2, LHX5, GRB2, MDC1, SCAMP3, CATSPERG, ITPR1, RXYLT1, DNHD1, DDX49, CGB8, SDF4, FLNA, MICOS13, LRRC41,
RCC2, ABHD15, SLC2A11, MAP3K11, CCNB1, CDK11A, OVCA2, ATG13, ASAP2, NT5M, PLK1, ABTB1, PRDX2, CCDC92, MRPL36, UQCC1, IRF1, NQO1, SYNE1, AEN, TSNARE1, RECQL4, MSTO1, CCDC137, IGF2BP1,
SLC39A3, PANX1, ZNF628, COQ8A, FOXK1, PSMD4, XPNPEP3, GMPPB, GOLGA7B, TIMM50, TNFAIP3, TRMT61A, USP36, POLR2I, SMURF1, UBE2D3, SLC7A1, ZNF668, VRK1, SLC38A1, CRYBG2, CELF1, ABHD2, NFKBIL1, ADPRH,
HTATIP2, RFT1, EPS8L1, MAP1LC3B2, PSME2, BTBD17, VTA1, EIF3B, CCDC142, MRNIP, MRPS25, MRPL55, PINX1, EIF4G1, DOHH, COMMD4, DCAF15, SF3A2, SRGAP2, PTTG1, NPAS1, SYTL3, OPA3, TPTEP2-CSNK1E, UTP11,
CXXC1, PTPN11, PIP4P1, MARCO, EMC3, ING1, EMILIN2, RHEBL1, ZNF582, SCAMP2, DGAT1, SPHK2, RBM42, CD274, CHRNB2, IL17B, NDUFB9, RBM8A, TAF10, RPL27A, ACD, MAP3K10, ACAD10, MESP1, TWNK,
ANKRD11, GTF3C5, DHX30, SNF8, SIRT6, ARHGEF2, TNXB, ZNF574, STPG1, BIRC5, ARHGAP22, PTGS2, CYREN, GGA1, CHST8, PPY, SLC39A9, HSPA4, NOC2L, ESS2, OAZ3, MYL3, VWF, VAPA, KLHL28,
POLDIP3, ZFP36, ETV5, HDIP1, XBP1, GATAD2A, FAN1, CSAG3, ZFPM1, CNPPD1, CD44, EFCAB12, YPEL2, PLGLB2, STX1B, HDAC4, DOT1L, NTHL1, APBA3, CCDC124, SRSF10, ADIPOR2, UNKL, COPZ1, DGKD,
LRWD1, FOS, RBM38, MPZL3, DRP2, B3GNT5, TMEM79, ABT1, WDR4, CD82, ZNF550, MRPL4

Decreased expression (1276):
CLPTM1L, LOXL4, TMSB4X, KRT80, AP1M2, DHRS2, KRT75, UQCC3, TPM1, MFAP2, FES, CSDC2, CPA4, THY1, PDLIM1, GPC1, EDN2, C1orf198, MAGED1, TRIP6, PMEPA1, FOXS1, DDAH2, MMP24, SYNPO,
SDC1, RPL22L1, CMTM3, NEK6, MARCKSL1, NF2, CCDC9B, PRAME, ALOX5, PDLIM2, BMP1, ARHGEF40, KRT17, RAB15, AKIP1, DNAJB2, GNAS, ADGRG1, HYAL2, SCARA3, BEX3, CNN3, STMN1, GLIPR2, GSN,
PLEKHJ1, ANXA2, SDC3, ANXA6, PCLO, SSC4D, OBSL1, JTB, TMEM132A, TP53I3, CNPY4, ARPC1B, TXNRD2, COL1A1, MCAM, PSMB5, RBP1, AP1S1, PACSIN3, COMTD1, TP53I11, ELAVL1, VPS4A, TPST2, FXYD6-FXYD2,
LAYN, GNB1, CCDC85C, NAT14, VIM, LPCAT4, LMNA, AHNAK2, PLEKHG3, TMEM37, TTLL12, SYTL1, IRS1, FHL2, SPARC, ZDHHC8, NOTCH3, AP2M1, WNT11, GLS2, NDUFAF8, UBE2L3, TNS1, DCTN2, BRK1,
CALR, FAM20C, PDLIM7, CLDN4, FOXO6, CAVIN1, CALM1, PDZD2, MPRIP, ANXA11, REX1BD, MKS1, STEAP3, MMP2, SLC12A7, CDC42, ANXA8L1, GSDMD, EVL, MT1E, FIBCD1, DYNLL1, TNNT2, ZNF467, GDF11,
PCBP4, CXCL14, SRI, VOPP1, MAGED4B, ZCCHC24, MMP14, HAPLN1, APEX1, MXD3, CRIP2, RCOR3, F2R, SFXN3, S100A10, URGCP-MRPS24, SDF2L1, CTSC, P3H4, CALM2, PLCD3, RAB7B, LAMTOR5, FDFT1, ERG28,
UNC13D, CLSTN1, DDTL, C1orf53, HRNR, SLC35B2, SNRPN, R3HCC1, TCF19, TBCD, CAPN2, CTXN1, PFDN1, CSNK1G2, MDK, HR, CENPX, CTIF, TRIP10, HDGF, TMED10, DAG1, MXRA8, PDE4A, MMS19,
TINAGL1, PNKD, IGFBP5, MSANTD3, COL16A1, JPH3, CKAP4, ACO1, BOK, PCLAF, SEPTIN9, TFDP1, CAV1, ARL2, KIAA0930, MICALL1, EHD2, PKIG, HRCT1, OLFML3, ADORA1, PPP1R9B, RNF187, LRRC20, PTGES2,
L1CAM, NDST1, BOLA3, PTPRF, NUDT16L1, AK5, SEPTIN8, ARL4C, GADD45B, PINK1, JPT1, RTN4R, GALNT17, MYEOV, PFKL, SLC33A2, RASA4B, MAGEA8, SNX1, TBC1D22A, NINJ1, ANP32A, SCRN2, CERCAM, PXMP2,
POLR2J, PGRMC2, MTG1, RAB26, PIGS, NCOR2, KLHDC8B, NIPSNAP1, LAMA5, NPC2, LMBR1, AP2A1, PPP1CC, MRPL14, EPS8L2, MRC2, SCX, ILK, TPGS1, PDIA6, ACKR3, CASTOR1, RASSF7, NES, SEMA3B,
TLE5, BCAT2, GSTM4, FSTL1, MPST, NDUFC2, TSC22D4, DCTN3, CPNE2, SYNGR1, PITPNM1, PTP4A2, GPATCH4, HNRNPA2B1, ACTR1B, TMEM160, MAGEA12, EXT1, FBXL15, DKK3, SERPINE1, ATP5F1A, CYTH3, MAP4, DPYSL3,
QPRT, MVD, TSEN54, HDAC7, ZNF185, SSRP1, FZD2, UBE2E3, NXN, HDDC3, NPPC, WFS1, MYH9, PHLDB1, NME4, TTYH3, ELFN1, PALM3, TGM2, PDPN, KANK2, ABHD16A, MAB21L4, MTLN, CXXC5,
BAIAP2L1, RPL5, MISP, GNAI2, ADGRB2, CCDC80, MAGED2, NR2F6, BCAR1, EIF4A2, INAFM2, S100A4, HNRNPD, PNMA6A, HOMER3, ARPC1A, TSPO, TNRC18, ASL, ABLIM1, CLMB, BCS1L, C22orf39, ASIC1, ATP5F1E,
LPCAT3, CHD4, OSBPL5, MDP1, FOXJ2, CORO7-PAM16, EPHB2, PXDN, ANXA1, BMP4, PCOLCE, DBN1, NACA, AKIRIN1, ARHGEF17, CAMK2G, NRM, LACTB, MIMS2, VEGFB, CCND1, INPPL1, COMMD7, GLI2, GALNT2,
HDAC3, CENPN, S100A2, NDUFS5, RPL7L1, CBX2, HAGHL, SYNGR3, ANP32B, RSAD1, DBNL, NTPCR, HINT3, PRPSAP1, ZMYM3, PITX1, PGM1, EEF1A1, SNX7, DIPK1B, CALM3, CS, ATP5MC3, TTYH1, LSM7,
GINS2, PPP1R14B, GJD3, OGDHL, CCDC102A, TGFB1I1, CNN1, LOXL1, RING1, SIVA1, MTA3, PEF1, DNPH1, LAPTM4B, GALK1, RP9, MOB3B, ALDH3B1, PIAS3, GPR162, SRSF9, ATP5IF1, JPT2, DNAJC1, SLC2A1,
LARP6, ANAPC11, RPS6KA1, DNPEP, TOP2A, LFNG, PLXND1, TCP11L1, CREB1, SYCE1L, SLC25A3, UBE2Z, ROGDI, AAAS, SLC25A23, RPL12, TAX1BP3, FKBP3, RPS15A, ECH1, DHRS4L2, CSE1L, SNX17, GPRC5A, RASSF4,
PTK7, FOLR2, SLC29A1, WNT6, AXL, TAGLN2, ESYT1, ADAR, CENPM, KRT8, CREB3L1, MVK, PDGFRB, SDC2, HOXC11, BAIAP2, CCDC106, HMG20B, CD70, LRRN1, ABHD12, TUFT1, ATPAF1, IDS, RAP2B,
ACOT2, SNAPIN, TAF6, ARSI, DCBLD2, SMIM29, PRKCZ, TNNI3, PDXK, RHOBTB3, MRPS14, COL5A1, APEH, DYNLT1, ACOT1, APMAP, ENO2, COA1, NCKIPSD, ANTXR1, SMCO4, PAQR4, PMF1-BGLAP, CYTL1, DHCR7,
S100A11, MAGEA1, METAP1, ARLN, YWHAH, STK25, ARF3, MAP1B, CACNB3, CIZ1, CTDSPL, SDF2, YWHAE, MRFAP1, TRIM58, CETN2, ANAPC7, DYSF, PLXNB2, MAGEA4, HNRNPM, SHISA5, DMKN, MAP4K2, KTN1,
CRYAB, ITM2C, KLHDC3, COTL1, PIKFYVE, GPN1, DENND4B, ATP5MC1, SH3BP5, SLC6A4, MN1, NUCKS1, ARVCF, AKR7A2, DHCR24, CARD10, MAPKAPK2, CHD6, PLCXD1, OPTN, ASMTL, REPIN1, FADD, TAF9, KDM1A,
SMARCA4, STRA6, APLP1, EMC10, KCNN4, NCK2, BMPR2, GNG5, ST3GAL4, LRP10, EFNA1, UQCRC2, SYT17, SH3D19, LMNB2, DUS1L, RAB11FIP4, MDH1, CCN2, TPT1, MICALL2, PALM, NNMT, MED22, LIMS2,
GTF3C6, RPL3, ATOX1, YBX3, NDUFA2, USP5, DCXR, TUBB2A, ANXA7, SRD5A1, PBK, CDK4, ACTL6A, NDUFB1, APOBEC3C, TCEAL4, UPK3BL1, GXYLT2, NDN, BRD3OS, PCBP1, PLCB3, ERBB2, SOX9, SMIM10L1,
PPIA, CSDE1, NME3, UQCRFS1, TUBA1A, YBX1, NEFL, SPACA6, SCAMP5, MVP, NSG1, CALB2, AHNAK, HNRNPC, AEBP1, BABAM1, CCDC3, GAS6, PCYT2, RBM3, PLS3, WBP1L, TYMS, ZNF404, MRPL33,
SLC50A1, LSM2, NDUFA12, SPATS2L, LRPAP1, CDKN2C, MRPL48, ZSCAN29, GIT1, UBE2I, LAMTOR4, GTF2IRD1, EMG1, MAD2L2, ZNF579, SERPINH1, ARF5, RPS7, ANXA10, TRIOBP, MAPK1, ERO1A, SMPD1, SMYD2, PHLDA3,
MAP7D1, SET, IDH2, SUMF2, PHLDB2, RNPEP, FRMD5, DHRS11, PEPD, PRRC2B, CUX1, SERPING1, PIK3IP1, NCAM1, CNDP2, LZTS3, FBXO2, USP22, EPB41L2, LMCD1, APH1A, HMGB1, TRIM44, CTF1, GDPD5,
RTCB, ARF6, WNT5B, ICMT, PNMA1, BACE2, A1BG, SOAT2, TMEM43, C1RL, ERAL1, ZBED8L, COX20, HNRNPU, KCNMA1, HEBP1, CSPG4, RPS27L, IRGQ, PLEKHG4, HDGFL2, YWHAQ, LIX1L, NASP, MAGEA3,
RAB31, TGFBI, RXRB, COQ10A, INF2, ELFN2, POLR3C, ACTN1, CPNE1, CLU, RPL34, COL4A2, TMED9, PRKCA, IFNGR1, SMDT1, CA12, RNASE12, FST, ZBED11, PLAC8, P3H3, OSBPL10, DENND5A, ST6GALNAC5,
KCNJ3, UCP2, NACA2, SPEG, ST3GAL5, RPN2, SLC27A1, LPIN1, FANCE, TRAF7, PARD6G, LSM14B, QDPR, FRMD6, EEF1A2, HS6ST1, GRAMD4, MANBA, VAV2, EDIL3, TUBA4A, WDR13, PHAX, DHRS7, TXN2,
SPATA20, MPC2, PIGW, EFEMP2, PIANP, RTN4RL2, TSTD1, EML3, NDUFB11, PLCD1, SMARCD1, TUBB, TEDC2, LHPP, IWS1, COX7A2, ZBTB22, NDRG3, KCNH2, CDK5R2, MOV10, FEN1, PTPMT1, SLC22A17, MICAL2,
B9D1, PIGQ, PPP4C, PSMG4, OIP5, STXBP6, HSP90B1, BRD3, ANKRD2, BBS7, DLK2, KRTCAP2, NDUFAF3, KIF26A, TMEM223, CAMK2N2, DEXI, NADSYN1, PCNX4, CD99, ADH5, CDK2, PEA15, TCEAL6, SSBP4,
ATP5F1B, WDR54, SDK1, EIF2AK4, TCF7L1, ZNF32, NPM1, SLC66A2, NBEAL1, CMBL, TMEM120A, ZNF655, MAPK9, ARMCX3, FAM171A1, COQ9, MT1X, COPS6, AKT1, SFTPA2, KPNB1, SEC61B, SLC35A4, NDUFC1, XRCC1,
KIF3C, ABCB9, TEX261, STAT2, NDUFS3, BCL7C, CAMTA1, SEMA6B, FDXR, DNAJC15, LIMK2, RHOBTB1, COBL, HIF1A, MACF1, PALLD, TTC31, SPG21, FKRP, MYL6, AARS2, TECPR1, TIMP3, DYRK4, PATZ1,
ARRB1, GINM1, PHC1, TMEM126A, PFN2, RPS4X, LMO1, CHST14, MRPS16, RAD23B, TEF, MEIS3, UGP2, CRELD1, POFUT1, GKN1, FBXW7, TGM1, PRMT2, FAM171A2, LRRC75B, VTI1B, TMPRSS5, CYB5A, SOX4,
MMP24OS, TPGS2, MYRF, ANO8, FSCN1, FSTL3, PSMA7, ADA, CHD3, FSD1, UBE2J2, CCBE1, PABPC1, FBXO7, ENAH, KCNH3, DDX17, MRPS10, GTPBP3, PDIA4, SMARCD3, RANGRF, ADRA1B, CHCHD1, ANXA5,
SLC29A2, SNAPC1, RBBP7, PLXNA1, NPTXR, RASL10B, NDUFS7, RTL8C, MSMO1, CRMP1, ANAPC5, PRPF31, ATP1B1, MOB1A, PSMA4, MTCH1, PRDM11, LRRC42, DPH5, UQCR10, KIF3B, TAF11, ADORA2B, RIMS3, ETHE1,
ATN1, MAPKAPK3, CTNNA1, CUEDC1, MARVELD1, HNRNPDL, DBI, MRPL35, AMIGO2, PKP2, ARG2, CORO2A, BIK, EBPL, TMA7, ACSS2, ALCAM, DEPP1, RBM15B, EXT2, GOLM1, FTSJ3, PLXNB1, DRC11, ACCS,
NIT1, TSPAN31, GNS, GUK1, LDLRAP1, FLII, CD151, FTO, ENTPD6, TMEM109, POLR2M, TMEM14C, PTOV1, LYPD1, HMBS, EDC4, VPS54, PPIL2, PDHB, SPPL2A, RIPOR2, UROD, CAPZB, IMMT, TRIAP1,
IPO9, ACAP3, DPY19L1, CDH24, AMPH, RITA1, CDK2AP1, HACD3, MTFR1L, POLR2E, DNAJB5, SLC25A1, USP39, ARL3, TRIR, RFLNB, ST20-MTHFS, CAPN5, RAN, TRAPPC9, GLT8D1, KCNMB4, LGALSL, TRAPPC1, FITM2,
FGF11, C1QTNF12, NTM, C4orf46, TOR1AIP2, POGK, CRTAP, TMEM126B, HINT1, STARD7, RCAN3, RNF103-CHMP3, ASS1, ST13, CYB5R3, PGK1, TMEM25, RBFA, PDZD11, LANCL1, DPH3, CDK14, INHBA, PEX11B, ECI1,
P4HTM, CLSTN3, PIGBOS1, COMMD2, IQSEC1, PRDX3, DDX19A, PPP2R1A, SNRPA, GGTLC2, TWIST2, C8orf82, ZXDB, PRICKLE2, C1orf122, COMMD1, COPS9, NDUFS2, RBMS2, CIAO2A, ATP6V0E2, HNRNPR, MTHFD1, KCNIP3, PLPP4,
FLT3LG, RABAC1, GNAZ, RRP36, NPM3, NAP1L1, PCSK7, HERC1, DHX57, POP5, CTSB, EFNB3, CPSF4, DAAM2, AMPD2, PTPN18, ABHD14A, XPO6, OST4, FBXW9, MFGE8, TM7SF3, MSH6, STYX, PDIA5,
SLC27A4, ANAPC15, HNRNPH3, RAB32, METTL23, ILF3, SCPEP1, PRR13, WARS2, PPP4R1, MEGF8, CLIC1, CDA, SNRPG, ALDH9A1, KANSL1, MED25, VAT1, SLC25A43, CADM4, CYFIP1, PPM1D, SMIM12, EHMT2, SLC29A4,
PTGES3, PCBD1, SALL2, SHC2, FBLIM1, ALPK2, ATRAID, KIAA1671, GRHPR, NRXN2, CAMK1, RHOA, SSR2, CFH, C1QL1, CHST3, MAP3K4, CAV2, MRPL40, SGPL1, ZFYVE21, CAPNS1, BOD1, TOR1A, C6orf62,
PACS2, SRP72, ZW10, CALD1, PSMC5, B4GALT1, PPM1G, TIAL1, SNX21, HNRNPLL, METTL17, TMSB10, LCTL, RPUSD3, PSMB6, RPLP0, UBE2H, SLC25A26, VPS45, MCMBP, DCHS1, CRTC3, STOML1, MPLKIP, JPH4,
SKA2, TTC5, RBX1, MRI1, ILDR2, TSPAN6, CLTA, PDIA3, REEP5, CTNND1, FOXRED2, SCN1B, KLK6, RPL4, PIGM, SEPTIN11, NBEAL2, ZYX, REEP2, CINP, DAB2, PEX3, MRPL9, CARHSP1, C6orf15,
STX17, ABI2, IVD, TXNDC5, DLGAP5, GSTK1, HAPLN3, ARHGEF10L, ALDH1B1, SELENON, PEX19, TMEM91, DDX1, MAP3K6, FBXO9, LIMS1, NEDD8, PRR3, SNX6, C12orf75, CAPN1, LRIG1, ARTN, BAHD1, HSDL1,
CADM2, DBT, RAPGEF1, DDR1, PYGL, METTL9, PLK2, PARP1, WTAP, ATP5F1C, ORAI2, DPY30, DZIP1, COX14, RBFOX3, TMEM231, CSRP1, WDR41, BCL7B, ATXN7L3B, NT5C3B, RFXANK, MBOAT2, JUP, GLRX5,
HAUS5, ENDOD1, EIF2S3, THRA, EGLN2, ATF6, C1orf35, TMEM39B, GSDME, FRS3, ARL8A, BLCAP, PAFAH1B3, TUBA1B, RRAGD, ESPL1, BORCS6, DNM1, PODXL, MROH6, ATP6V0E1, ASRGL1, FANCG, SMYD3, ARFGAP3,
TCEAL2, SERTAD4, FYCO1, GP6, DUT, SRSF3, NDUFB10, RTKN2, DNAAF5, SVIP, PEMT, DHRS4, FUT8, PNMA2, BAZ2A, EVI5L, SMG9, SMAD6, RASGRP2, SDC4, RPL36AL, TRADD, MALSU1, RPP25L, NPLOC4,
CSTB, ECI2, GTF3A, MPZL1, FAM111A, CAPZA1, ZNF445, DIPK1A, MCL1, MCF2L, GABARAPL2, APP, VPS13D, LRRN2, MCCC1, COXFA4, APBB1, SMIM8, ITGA3, GPC6, RAB11FIP1, PPOX, ANKRD9, SH3BP1, ACOT13,
ATP5PB
